PD-149163
Homo sapiens, Enrichr library LINCS L1000 Chem Pert Consensus Sigs

Set type: genes differentially expressed after treatment with a drug or compound
Resource: https://maayanlab.cloud/sigcom-lincs/#/Download

Up-regulated or higher (247):
NINL, SERPINB2, FLRT3, COL6A2, PCP4, PTPRZ1, NDNF, SERPINA1, EIF4A1, BPHL, CXCL1, ANOS1, SPARC, MMP10, TSPAN6, JPT2, IL27RA, LAT2, PSMB8, ATP6V0E1, PMEPA1, TNS1, TMEM45A, JMJD6, SHCBP1,
LTBP3, TMED9, PSIP1, ENC1, S100A12, SACS, YIF1A, NPTN, LY6E, TOR1AIP1, DDRGK1, WASHC4, CTSC, DPYSL4, STON1, BCHE, S100A11, EMP3, SLA, THBS2, HOPX, F3, AMIGO2, NME4, GYS2,
CDK19, SLC34A2, GPX7, OLFM4, MMP7, PKP1, GSTA4, HSPB8, RNF167, PDLIM4, ELK3, RAB31, SIL1, CD300A, PNN, MXRA7, MAGED1, CASP10, CCK, FNBP1, TESK1, PTGIS, CCNB2, KL, EBNA1BP2,
LY96, ZDHHC6, GNPTAB, PDLIM2, SLC35F2, SLPI, CCDC47, DCLK1, FLNA, CIAPIN1, PNMA2, TRAF4, NR0B1, TYROBP, SFTPC, RBM34, PTTG1IP, COL1A2, FHL1, JTB, UPP1, IFI44, LAMC2, CALU, TMEM100,
GALNT11, CPM, TUBB6, LYPD1, LPCAT1, SLCO4C1, VLDLR, SLC7A5, CARHSP1, PRKCB, SMAD6, IL13RA2, FAM171A1, LPAR6, P4HB, ANXA6, GANAB, SFTPA2, BGN, SFTPB, IFI16, RPN2, HSPA6, GALNT2, CHEK1,
WT1, SCGB1A1, ID4, KLK2, EIF5A, NKX2-2, MAGI2, WFDC2, PDZK1IP1, AUTS2, FUS, SNAP25, SHB, LAPTM4B, SLC1A1, MGP, GALNT14, DNAJC1, CORO1A, GLG1, CRHBP, IRF5, STEAP1, GNAI1, CEACAM6,
SPART, HS3ST1, EML3, TFPI2, NCKAP1L, ARHGDIB, GPX1, CNIH4, NKX2-1, PAK1, EGFL7, GSTP1, CXCL6, HGS, PRR7, ODC1, NFKBIB, GUCY1A1, TSPYL5, MOXD1, BAG2, TIMP1, RCN1, TCF12, TPBG,
PTX3, MDK, PDIA5, LGALS3BP, ABCC4, NUP85, CDH2, TMEM87A, NPY1R, CLEC2B, INHBA, ACE2, ITGA4, AQP3, CFI, CD53, SORBS3, FCGRT, TNFRSF1A, KIAA0753, CLPX, C7, CYBA, KRT13, NTS,
MSMB, SELPLG, CXCL14, RGS4, MN1, RNF130, PLAAT1, IFI27, GLS, LAMB3, CSGALNACT1, PDIA3, ITGA3, LAMP5, TACSTD2, IFITM1, POGLUT2, GOLGA8H, CDH3, ADAMTS1, IL2RG, CAP1, NPY, UCHL1, PGGHG,
TATDN2, HGF, IGFBP2, CEACAM5, NRGN, AIF1, KLK3, HOOK1, NSMF, PRDX4, TGFB1, GATA3, ISG15, MACF1, PON3, OXTR, KRT5, DNTT, DAPK1, ID1, CASK, SERPINA3

Down-regulated or lower (246):
QKI, EMX2, RETSAT, BIK, ALPP, RAB11FIP1, TBC1D9, ZFHX4, NUPR1, CXCL9, CCDC92, EYA2, AVPI1, GALNT12, COL15A1, TBL1XR1, INHBB, SYBU, ATP6V1A, COQ8A, CHD7, AP1AR, PLK2, ENPP2, SINHCAF,
CDH1, SLC7A11, SLC2A3, TGFBR2, HOXB6, NRCAM, EHBP1, APOLD1, SLC9D1, LITAF, FUCA1, RGS1, ACKR1, NCK1, TNS3, PCK1, MT2A, TBC1D8, CHI3L1, RGCC, SFRP4, CXCL10, CD36, FTH1, ACLY,
TPD52, CLCN3, CDKN2C, RGS13, ACOT13, DAAM1, PRKCD, FABP4, TIMP3, MMP12, REPIN1, SCGB1D2, SPTBN1, NR1H3, PDK4, CD52, BCAR3, PRKAR2B, TCF4, TPPP3, CTNNB1, LRIG1, CACNA1A, PTBP3, CXCL13,
CA12, YPEL5, IDO1, EPB41L4B, CCNG2, SPINK4, CDKN1C, HMG20B, TACC1, NR2F1, MITF, RAI14, HSD11B2, ARL6IP1, PLIN2, CAPG, CFD, SIGLEC15, CPA3, APOD, SLC1A3, IRS2, COL2A1, PLEKHF2, DACT1,
ASPH, RUVBL1, MYOF, MTA1, MAB21L2, SYNGR3, SNTB1, LRRC15, VAMP8, DHRS2, BTG1, DNAJB6, SLC16A6, AZGP1, PIK3CB, KCNN4, MFAP5, CEMIP2, PIK3C2B, LEF1, REG1B, WDR7, SUPV3L1, RTN3, E2F2,
DLK1, XBP1, ATP6V1D, GLA, TST, DLD, DENND5A, CHMP1B, KLF4, PDCD4, NR2F6, ASPN, PTCH1, MAP1A, CA4, REG1A, ADAMDEC1, CA2, FASN, CGA, PLIN1, FBLN1, RELN, PTGER3, SCGB2A2,
MAP2K6, MGST3, LGALS4, CILP, GNA13, GPC3, PTP4A2, OSBPL3, PBX3, TOB1, SUV39H1, KLF9, SHTN1, HK2, BIRC3, DNAJC6, SORBS1, ACSL1, ALDH1A1, SCD, SLC26A3, ADM, TSC22D1, CCL2, HIPK3,
BBOF1, TTC39A, RASGRP3, DSP, L1CAM, CLU, ACOT7, ANK2, DEPP1, CREBL2, DNAJB9, MCTP1, AZIN1, PVALB, CTNND1, ROCK2, CKB, ACSL3, GAL, TSPAN4, CCP110, FOXD1, CXCL12, FLNB, COLEC12,
KCNJ2, SAMM50, DAB2, ASAP2, LYZ, ZBTB18, CAMK2N1, ASNS, EGLN3, GC, MS4A1, ADIPOQ, CLCA1, CTSZ, C3, ATF3, VTCN1, S100A8, MLPH, PLPP3, TTR, STC2, PDP1, LHFPL6, KRT23,
ADD3, FABP5, NEDD9, SERPINI1, ENOPH1, SERPINB1, SKP1, DOCK9, SPRED2, SRGN, ITGA6, ZNF652, CYB5A, AKR7A2, EPAS1, ZCCHC2, TFF3, LRBA, JADE3, BACH2, ABCD3
